Organism: Homo sapiens
Source: BioGRID ORCS
Library: GECKO v2 (CRISPRn, knockout, Cas9)
Format: Pool, positive selection
Genes scored: 20896
Analysis: MaGeCK
Hit criterion: Score.3 (FDR) < 0.15
Study: Chang SJ (2019), PMID 30951565

Hits (21):
- TMEM165 (transmembrane protein 165): MaGeCK Score 4.61e-10
- PTAR1 (protein prenyltransferase alpha subunit repeat containing 1): MaGeCK Score 5.09e-09
- UNC50 (unc-50 inner nuclear membrane RNA binding protein): MaGeCK Score 1.48e-08
- COG6 (component of oligomeric golgi complex 6): MaGeCK Score 3.48e-08
- SYVN1 (synoviolin 1): MaGeCK Score 6.11e-07
- SLC35A1 (solute carrier family 35 member A1): MaGeCK Score 1.45e-06
- VPS51 (VPS51 subunit of GARP complex): MaGeCK Score 3.39e-06
- ARL1 (ARF like GTPase 1): MaGeCK Score 4.21e-06
- SLC35A2 (solute carrier family 35 member A2): MaGeCK Score 4.77e-06
- VPS54 (VPS54 subunit of GARP complex): MaGeCK Score 5.01e-06
- C1GALT1 (core 1 synthase, glycoprotein-N-acetylgalactosamine 3-beta-galactosyltransferase 1): MaGeCK Score 7.51e-06
- VPS52 (VPS52 subunit of GARP complex): MaGeCK Score 8.4e-06
- CSF3 (colony stimulating factor 3): MaGeCK Score 1.44e-05
- POMGNT2 (protein O-linked mannose N-acetylglucosaminyltransferase 2 (beta 1,4-)): MaGeCK Score 1.94e-05
- OTX2 (orthodenticle homeobox 2): MaGeCK Score 2.29e-05
- NMT1 (N-myristoyltransferase 1): MaGeCK Score 2.49e-05
- RPA1 (replication protein A1): MaGeCK Score 2.62e-05
- YKT6 (YKT6 vesicular SNARE protein): MaGeCK Score 3.59e-05
- COG5 (component of oligomeric golgi complex 5): MaGeCK Score 3.75e-05
- COG1 (component of oligomeric golgi complex 1): MaGeCK Score 3.78e-05
- MACROH2A1 (macroH2A.1 histone): MaGeCK Score 6.88e-05

Screen: Increased resistance to toxin in HEK293T, Typhoid Toxin 40.0 pM
Phenotypic readout: cell proliferation|these results are from a screen using the Geckov2 sub-pool A library to screen HEK293T cells for genes whose loss confers resistance to typhoid toxin
Cells: HEK293T (Embryonic Kidney Cell Line)
Setup: Toxin Exposure, 1 Hours, Typhoid Toxin 40.0 pM
Phenotype: response to toxin
